Benztropine (mesylate)_HOP62
Homo sapiens, Harmonizome dataset Tahoe Therapeutics Tahoe 100M Perturbation Atlas

Benztropine (mesylate) perturbation in HOP62 cell line (Tahoe Therapeutics)

Set type: drug perturbation
Association: gene-drug perturbation associations by differential expression of gene following drug perturbation
Measurement: gene expression by RNA-seq

Increased expression (100):
- SERPINE1 (serpin family E member 1)
- GAPDH (glyceraldehyde-3-phosphate dehydrogenase)
- CD44 (CD44 molecule (IN blood group))
- FN1 (fibronectin 1)
- ENO1 (enolase 1)
- PABPC1 (poly(A) binding protein cytoplasmic 1)
- AHNAK (AHNAK nucleoprotein)
- P4HA1 (prolyl 4-hydroxylase subunit alpha 1)
- HSP90AB1 (heat shock protein 90 alpha family class B member 1)
- ELL2 (elongation factor for RNA polymerase II 2)
- CANX (calnexin)
- IGFBP3 (insulin like growth factor binding protein 3)
- HSP90B1 (heat shock protein 90 beta family member 1)
- TXNIP (thioredoxin interacting protein)
- TENM2 (teneurin transmembrane protein 2)
- UBC (ubiquitin C)
- THBS1 (thrombospondin 1)
- EGR1 (early growth response 1)
- SPARC (secreted protein acidic and cysteine rich)
- PDIA3 (protein disulfide isomerase family A member 3)
- FTH1 (ferritin heavy chain 1)
- P4HB (prolyl 4-hydroxylase subunit beta)
- VEGFA (vascular endothelial growth factor A)
- CALR (calreticulin)
- PDIA4 (protein disulfide isomerase family A member 4)
- PHLDA1 (pleckstrin homology like domain family A member 1)
- OGA (O-GlcNAcase)
- DDIT4 (DNA damage inducible transcript 4)
- FAM13A (family with sequence similarity 13 member A)
- JUN (Jun proto-oncogene, AP-1 transcription factor subunit)
- RPS27A (ribosomal protein S27a)
- TGFBI (transforming growth factor beta induced)
- PTMA (prothymosin alpha)
- KLF7 (KLF transcription factor 7)
- ENPP1 (ectonucleotide pyrophosphatase/phosphodiesterase 1)
- GLIS3 (GLIS family zinc finger 3)
- SLC6A6 (solute carrier family 6 member 6)
- PDE10A (phosphodiesterase 10A)
- PKM (pyruvate kinase M1/2)
- ARRDC3 (arrestin domain containing 3)
- PLOD2 (procollagen-lysine,2-oxoglutarate 5-dioxygenase 2)
- EEF2 (eukaryotic translation elongation factor 2)
- CALU (calumenin)
- ANKRD28 (ankyrin repeat domain 28)
- BICD1 (BICD cargo adaptor 1)
- CD109 (CD109 molecule)
- SYAP1 (synapse associated protein 1)
- ITGA3 (integrin subunit alpha 3)
- DUSP6 (dual specificity phosphatase 6)
- COL1A1 (collagen type I alpha 1 chain)
- B2M (beta-2-microglobulin)
- HIF1A (hypoxia inducible factor 1 subunit alpha)
- LOC112694756 (uncharaterized LOC112694756)
- NUCKS1 (nuclear casein kinase and cyclin dependent kinase substrate 1)
- SYNJ2 (synaptojanin 2)
- MYH9 (myosin heavy chain 9)
- BHLHE40 (basic helix-loop-helix family member e40)
- SLC7A11 (solute carrier family 7 member 11)
- SMAD3 (SMAD family member 3)
- TIMP1 (TIMP metallopeptidase inhibitor 1)
- CTNNA1 (catenin alpha 1)
- EIF4G2 (eukaryotic translation initiation factor 4 gamma 2)
- TMED9 (transmembrane p24 trafficking protein 9)
- VCL (vinculin)
- TXNRD1 (thioredoxin reductase 1)
- IL1B (interleukin 1 beta)
- NECTIN2 (nectin cell adhesion molecule 2)
- FLNA (filamin A)
- F2RL1 (F2R like trypsin receptor 1)
- RTN4 (reticulon 4)
- DCBLD2 (discoidin, CUB and LCCL domain containing 2)
- GSE1 (Gse1 coiled-coil protein)
- IGF2 (insulin like growth factor 2)
- TGFB2 (transforming growth factor beta 2)
- RB1CC1 (RB1 inducible coiled-coil 1)
- GPCPD1 (glycerophosphocholine phosphodiesterase 1)
- PDIA6 (protein disulfide isomerase family A member 6)
- ZC3HAV1 (zinc finger CCCH-type containing, antiviral 1)
- RPN1 (ribophorin I)
- GNPDA1 (glucosamine-6-phosphate deaminase 1)
- SDC4 (syndecan 4)
- PCBP2 (poly(rC) binding protein 2)
- UGCG (UDP-glucose ceramide glucosyltransferase)
- KLF6 (KLF transcription factor 6)
- PTPN14 (protein tyrosine phosphatase non-receptor type 14)
- SLC2A3 (solute carrier family 2 member 3)
- TBC1D5 (TBC1 domain family member 5)
- RNF213 (ring finger protein 213)
- LOX (lysyl oxidase)
- IGF1R (insulin like growth factor 1 receptor)
- YBX1 (Y-box binding protein 1)
- MGAT5 (alpha-1,6-mannosylglycoprotein 6-beta-N-acetylglucosaminyltransferase)
- PLEC (plectin)
- NAMPT (nicotinamide phosphoribosyltransferase)
- PTGS2 (prostaglandin-endoperoxide synthase 2)
- TENT5A (terminal nucleotidyltransferase 5A)
- TRPA1 (transient receptor potential cation channel subfamily A member 1)
- HLA-A (major histocompatibility complex, class I, A)
- PDE4D (phosphodiesterase 4D)
- MRC2 (mannose receptor C-type 2)

Decreased expression (100):
- KCNMA1 (potassium calcium-activated channel subfamily M alpha 1)
- TRIO (trio Rho guanine nucleotide exchange factor)
- SIPA1L3 (signal induced proliferation associated 1 like 3)
- GBE1 (1,4-alpha-glucan branching enzyme 1)
- ERRFI1 (ERBB receptor feedback inhibitor 1)
- CDH13 (cadherin 13)
- JARID2 (jumonji and AT-rich interaction domain containing 2)
- DTNA (dystrobrevin alpha)
- VIM (vimentin)
- AFF3 (ALF transcription elongation factor 3)
- RASSF8 (Ras association domain family member 8)
- MYO10 (myosin X)
- AGAP1 (ArfGAP with GTPase domain, ankyrin repeat and PH domain 1)
- CXCL8 (C-X-C motif chemokine ligand 8)
- RFX8 (regulatory factor X8)
- NAV2 (neuron navigator 2)
- CLMP (CXADR like cell adhesion molecule)
- APBB2 (amyloid beta precursor protein binding family B member 2)
- NAV1 (neuron navigator 1)
- CENPF (centromere protein F)
- NDRG1 (N-myc downstream regulated 1)
- ANKRD11 (ankyrin repeat domain 11)
- DIAPH2 (diaphanous related formin 2)
- MAP4K4 (mitogen-activated protein kinase kinase kinase kinase 4)
- PTK2 (protein tyrosine kinase 2)
- FRMD4A (FERM domain containing 4A)
- RRM2 (ribonucleotide reductase regulatory subunit M2)
- RPS6 (ribosomal protein S6)
- DLG1 (discs large MAGUK scaffold protein 1)
- RRBP1 (ribosome binding protein 1)
- HMGA2 (high mobility group AT-hook 2)
- MT2A (metallothionein 2A)
- UBE2E2 (ubiquitin conjugating enzyme E2 E2)
- TAS2R14 (taste 2 receptor member 14)
- SDK1 (sidekick cell adhesion molecule 1)
- ABL2 (ABL proto-oncogene 2, non-receptor tyrosine kinase)
- PITPNC1 (phosphatidylinositol transfer protein cytoplasmic 1)
- AKAP12 (A-kinase anchoring protein 12)
- MAML3 (mastermind like transcriptional coactivator 3)
- GOLGB1 (golgin B1)
- ASPH (aspartate beta-hydroxylase)
- ZFAND3 (zinc finger AN1-type containing 3)
- RPL12 (ribosomal protein L12)
- TPT1 (tumor protein, translationally-controlled 1)
- LIMS1 (LIM zinc finger domain containing 1)
- RPS2 (ribosomal protein S2)
- SPOCK1 (SPARC (osteonectin), cwcv and kazal like domains proteoglycan 1)
- ZEB1 (zinc finger E-box binding homeobox 1)
- CAMTA1 (calmodulin binding transcription activator 1)
- ZSWIM6 (zinc finger SWIM-type containing 6)
- MORF4L2 (mortality factor 4 like 2)
- ARHGAP22 (Rho GTPase activating protein 22)
- USP34 (ubiquitin specific peptidase 34)
- GNB1 (G protein subunit beta 1)
- RAB7A (RAB7A, member RAS oncogene family)
- RABGEF1 (RAB guanine nucleotide exchange factor 1)
- SEC24D (SEC24 homolog D, COPII component)
- WDFY2 (WD repeat and FYVE domain containing 2)
- EGFR (epidermal growth factor receptor)
- BPNT2 (3'(2'), 5'-bisphosphate nucleotidase 2)
- MARCHF3 (membrane associated ring-CH-type finger 3)
- PFKFB4 (6-phosphofructo-2-kinase/fructose-2,6-biphosphatase 4)
- COL5A1 (collagen type V alpha 1 chain)
- ITPR1 (inositol 1,4,5-trisphosphate receptor type 1)
- MAPK8 (mitogen-activated protein kinase 8)
- ATRX (ATRX chromatin remodeler)
- HJURP (Holliday junction recognition protein)
- KIAA1549L (KIAA1549 like)
- NSD2 (nuclear receptor binding SET domain protein 2)
- ADARB1 (adenosine deaminase RNA specific B1)
- SEC31A (SEC31 homolog A, COPII component)
- BNIP3L (BCL2 interacting protein 3 like)
- COL6A2 (collagen type VI alpha 2 chain)
- RAD51B (RAD51 paralog B)
- EFNA5 (ephrin A5)
- GOLT1B (golgi transport 1B)
- DNAAF9 (dynein axonemal assembly factor 9)
- RPL9 (ribosomal protein L9)
- MON2 (MON2 regulator of endosome-to-Golgi trafficking)
- SLC25A37 (solute carrier family 25 member 37)
- PUM2 (pumilio RNA binding family member 2)
- CLTC (clathrin heavy chain)
- LCORL (ligand dependent nuclear receptor corepressor like)
- LAMB3 (laminin subunit beta 3)
- HM13 (histocompatibility minor 13)
- HNRNPU (heterogeneous nuclear ribonucleoprotein U)
- GFPT1 (glutamine--fructose-6-phosphate transaminase 1)
- GPATCH2L (G-patch domain containing 2 like)
- SLC41A2 (solute carrier family 41 member 2)
- RPL38 (ribosomal protein L38)
- MYO9A (myosin IXA)
- RASA2 (RAS p21 protein activator 2)
- PAG1 (phosphoprotein membrane anchor with glycosphingolipid microdomains 1)
- MTSS1 (MTSS I-BAR domain containing 1)
- BOD1L1 (biorientation of chromosomes in cell division 1 like 1)
- PPFIA1 (PPFI scaffold protein A1)
- PTPRM (protein tyrosine phosphatase receptor type M)
- CCDC138 (coiled-coil domain containing 138)
- LUC7L3 (LUC7 like 3 pre-mRNA splicing factor)
- DNM1L (dynamin 1L)
